LJP006 HEPG2 24H-sorafenib-10
Homo sapiens, Enrichr library LINCS L1000 Chem Pert

Set type: genes differentially expressed after treatment with a drug or compound
Resource: https://clue.io/

Up-regulated or higher (74):
AARS1, ACSL1, ADO, AKR1B10, ARHGEF2, ASNS, ATF3, ATF4, BHLHE41, BID, BIRC2, CAMK2N1, CBS, CDKN1C, CEACAM6, CEBPB, CEBPG, CES1, CTH, DDIT3, DDIT4, DIPK1A, EIF4EBP1, FOSL1, G0S2,
GADD45A, GATA6, GFPT1, GTPBP2, HERC5, IFRD1, IL1RN, KYNU, LAMP3, LPP, MAFF, MAP1B, MAPK13, MICALL1, MTHFD2, NCK2, NFIL3, NIBAN1, NR4A3, NUPR1, OAS1, PADI2, PDGFA, PHGDH, PLAC8,
PPBP, PROM1, RAP1GAP, RCAN1, RGCC, RIOK3, RRAGD, S100P, SERPINE1, SIK1, SLC1A4, SLC39A8, SLC3A2, SLC7A11, SNHG32, SPAG1, SQSTM1, THBD, TSKU, TXNRD1, USP3, VEGFA, YARS1, ZFAND1

Down-regulated or lower (91):
- ADD3 (adducin 3)
- ALDOC (aldolase, fructose-bisphosphate C)
- AQP1 (aquaporin 1 (Colton blood group))
- B3GNT1
- BIRC5 (baculoviral IAP repeat containing 5)
- CALR (calreticulin)
- CDC25A (cell division cycle 25A)
- CEMIP (cell migration inducing hyaluronidase 1)
- CETN2 (centrin 2)
- CFI (complement factor I)
- COL1A1 (collagen type I alpha 1 chain)
- COL1A2 (collagen type I alpha 2 chain)
- CSRP2 (cysteine and glycine rich protein 2)
- DAB2 (DAB adaptor protein 2)
- DCN (decorin)
- DDAH1 (dimethylarginine dimethylaminohydrolase 1)
- DEPTOR (DEP domain containing MTOR interacting protein)
- DHCR24 (24-dehydrocholesterol reductase)
- DLGAP5 (DLG associated protein 5)
- DNAJA1 (DnaJ heat shock protein family (Hsp40) member A1)
- DSP (desmoplakin)
- EBP (EBP cholestenol delta-isomerase)
- ENO1 (enolase 1)
- ERG28 (ergosterol biosynthesis 28 homolog)
- EXOSC4 (exosome component 4)
- FDFT1 (farnesyl-diphosphate farnesyltransferase 1)
- FDPS (farnesyl diphosphate synthase)
- FEN1 (flap structure-specific endonuclease 1)
- GINS1 (GINS complex subunit 1)
- GINS2 (GINS complex subunit 2)
- GJA1 (gap junction protein alpha 1)
- H1-2 (H1.2 linker histone, cluster member)
- H2AX (H2A.X variant histone)
- HMGA2 (high mobility group AT-hook 2)
- HMGCR (3-hydroxy-3-methylglutaryl-CoA reductase)
- HMGCS1 (3-hydroxy-3-methylglutaryl-CoA synthase 1)
- HSPA1A (heat shock protein family A (Hsp70) member 1A)
- HSPA2 (heat shock protein family A (Hsp70) member 2)
- HSPA8 (heat shock protein family A (Hsp70) member 8)
- IDI1 (isopentenyl-diphosphate delta isomerase 1)
- KCTD12 (potassium channel tetramerization domain containing 12)
- KIF20A (kinesin family member 20A)
- LEPR (leptin receptor)
- LPCAT1 (lysophosphatidylcholine acyltransferase 1)
- LSM6 (LSM6 homolog, U6 small nuclear RNA and mRNA degradation associated)
- LUM (lumican)
- MCAM (melanoma cell adhesion molecule)
- MCM2 (minichromosome maintenance complex component 2)
- MCM3 (minichromosome maintenance complex component 3)
- MCM5 (minichromosome maintenance complex component 5)
- MCM6 (minichromosome maintenance complex component 6)
- MSH2 (mutS homolog 2)
- MSMO1 (methylsterol monooxygenase 1)
- MTHFD1 (methylenetetrahydrofolate dehydrogenase, cyclohydrolase and formyltetrahydrofolate synthetase 1)
- MYCBP (MYC binding protein)
- NR2F1 (nuclear receptor subfamily 2 group F member 1)
- PCLAF (PCNA clamp associated factor)
- PCNA (proliferating cell nuclear antigen)
- PGK1 (phosphoglycerate kinase 1)
- POLE2 (DNA polymerase epsilon 2, accessory subunit)
- POLR2L (RNA polymerase II, I and III subunit L)
- PTGER4 (prostaglandin E receptor 4)
- PTTG1 (PTTG1 regulator of sister chromatid separation, securin)
- RAD51C (RAD51 paralog C)
- RELN (reelin)
- RRM2 (ribonucleotide reductase regulatory subunit M2)
- S100A13 (S100 calcium binding protein A13)
- S100A4 (S100 calcium binding protein A4)
- SC5D (sterol-C5-desaturase)
- SCD (stearoyl-CoA desaturase)
- SERPINE2 (serpin family E member 2)
- SKP2 (S-phase kinase associated protein 2)
- SORL1 (sortilin related receptor 1)
- SPARC (secreted protein acidic and cysteine rich)
- SPP1 (secreted phosphoprotein 1)
- SQLE (squalene epoxidase)
- SRSF1 (serine and arginine rich splicing factor 1)
- STMN1 (stathmin 1)
- TFDP1 (transcription factor Dp-1)
- TFF1 (trefoil factor 1)
- TK1 (thymidine kinase 1)
- TM7SF2 (transmembrane 7 superfamily member 2)
- TMEM97 (transmembrane protein 97)
- TRIP13 (thyroid hormone receptor interactor 13)
- TSPAN13 (tetraspanin 13)
- TUBA1A (tubulin alpha 1a)
- TUBB (tubulin beta class I)
- TUBB3 (tubulin beta 3 class III)
- TUBB4B (tubulin beta 4B class IVb)
- TYMS (thymidylate synthetase)
- ZWINT (ZW10 interacting kinetochore protein)
